Organism: Homo sapiens
Source: CM4AI KOLF21J CRISPRi Gene Perturbation Atlas, Harmonizome

Up-regulated genes (242):
GLIPR1, SLC6A17, BTBD16, KLHL6, ART4, CHAT, GABRA1, PNKP, GUCY2D, IGDCC3, ZNF775, SERINC4, MR1, ELOC, CSMD3, CLC, PENK, EVPLL, PALD1, PCDH12, DNAI2, OSBPL1A, CIMAP1B, MYT1L, MSX1,
DEFB135, COX7A1, POGLUT3, RASAL3, HCST, GARIN6, ZNF726, LINS1, FGF9, ZMYND8, TOMM20L, MAB21L2, FCER1G, GRAMD2A, LMNTD2, MYH13, CDK7, CEBPA, OTUD7B, ZBED6, CALY, GOLGA7B, SPRR2F, SAXO4, EZHIP,
APBB3, TIE1, NPIPA9, TMEM86A, NT5C1B, OPRM1, CDKN2B, SLC22A7, MYMX, TEKTL1, CASR, LGALS12, TMEM176B, RAB44, GNG7, ZFYVE28, PTGES, CYP4B1, TMEM72, STX11, DSG1, SKIC8, TUBA4B, FNDC3A, DENND1C,
PLEKHD1, CLEC4G, JUP, PIWIL1, OXGR1, OMG, CPB2, SSTR1, CXCR5, PRG4, LAPTM5, RAET1E, SZT2, IRAK1, CX3CR1, SLC22A8, CFAP157, CARNS1, CDHR4, CYP2U1, DUSP13B, DQX1, MIP, CPB1, SLC16A9,
TSPAN19, PCDH8, GRAPL, LIPH, CORIN, DEF6, TRPM1, TBX20, GLMN, UBE2O, GRINA, FOXJ1, VSIG10L2, CDH19, CIBAR2, NUP93, SPP1, C1QTNF1, SMPD3, TRIM77, ZNF558, SCARA5, NDST4, SLC2A2, ADGB,
RORC, VAX2, POF1B, AKTIP, LOXHD1, IL9R, RNF112, SLC2A5, COXFA4L3, ADORA3, MAGEB1, GREP1, XKRX, NLRP9, IER2, MVK, RGL4, TCEA1, DRD5, SPATA9, ENO2, SFTPD, PCDHA6, SDR16C5, WNT9B,
IL5, MAST4, PCNX2, NKIRAS2, SLC32A1, DSG3, ERI3, FBXO46, BSN, LAMB4, LST1, FRK, MEIKIN, ATOH8, NWD1, SLC10A5, EOLA2, TSHZ2, GBX1, HES4, TECTB, PLCXD3, GDF7, ZNF780B, CELF6,
KLK3, ITGA11, MAMDC4, PHC1, FOXR1, PLAAT4, UGT3A1, SCN7A, SLC30A6, SIGLEC11, DBH, TMEM255A, MAPK11, LMNTD1, MPIG6B, FAM161B, TRPV5, LYLDT1, CPED1, ATP6V0E1, OTOA, DNAAF19, PRSS51, GYPB, UFSP1,
PARVG, GLUD2, CLCF1, AVP, NOL11, PLCG2, UTS2, MERTK, ACP7, EPX, LCNL1, SLC26A1, RAB38, BTNL3, NCAPD2, HSPB2, CFTR, RHOQ, GMFG, SEL1L2, CBLN3, ACSM4, ASB15, GBA3, TMC3,
MAP3K19, PNPLA1, ABTB1, ENTPD8, BHLHE40, GSTA1, SP6, SPATS1, KRTAP13-2, CCER2, APBB1IP, UCP1, REP15, SMIM38, RBP4, CALCR, TRPM2

Silenced gene: PM20D2
